Organism: Homo sapiens
Source: Harmonizome dataset LINCS L1000 CMAP Signatures of Differentially Expressed Genes for Small Molecules
Set type: small molecule perturbation
Association: gene-small molecule associations by differential expression of gene following small molecule perturbation
Measurement: gene expression by L1000 assay

Increased expression (75):
- UGDH (UDP-glucose 6-dehydrogenase)
- S100A9 (S100 calcium binding protein A9)
- CCP110 (centriolar coiled-coil protein 110)
- CD163 (CD163 molecule)
- PAPSS2 (3'-phosphoadenosine 5'-phosphosulfate synthase 2)
- CPD (carboxypeptidase D)
- ATF5 (activating transcription factor 5)
- INTS6 (integrator complex subunit 6)
- HPGD (15-hydroxyprostaglandin dehydrogenase)
- REEP5 (receptor accessory protein 5)
- MAFB (MAF bZIP transcription factor B)
- AMIGO2 (adhesion molecule with Ig like domain 2)
- ASCL1 (achaete-scute family bHLH transcription factor 1)
- DSE (dermatan sulfate epimerase)
- BAMBI (BMP and activin membrane bound inhibitor)
- CSNK2A2 (casein kinase 2 alpha 2)
- IGFBP5 (insulin like growth factor binding protein 5)
- H2AC25 (H2A clustered histone 25)
- PBX1 (PBX homeobox 1)
- H2AC6 (H2A clustered histone 6)
- TSPAN31 (tetraspanin 31)
- CHIC2 (cysteine rich hydrophobic domain 2)
- MS4A4A (membrane spanning 4-domains A4A)
- TRIM36 (tripartite motif containing 36)
- TXNIP (thioredoxin interacting protein)
- DUSP6 (dual specificity phosphatase 6)
- CEACAM6 (CEA cell adhesion molecule 6)
- CD52 (CD52 molecule)
- HES1 (hes family bHLH transcription factor 1)
- TKTL1 (transketolase like 1)
- DNAJC12 (DnaJ heat shock protein family (Hsp40) member C12)
- WT1 (WT1 transcription factor)
- ANXA5 (annexin A5)
- CPM (carboxypeptidase M)
- SYNJ1 (synaptojanin 1)
- GPX3 (glutathione peroxidase 3)
- CEP15 (centrosomal protein 15)
- EGR2 (early growth response 2)
- H2BC5 (H2B clustered histone 5)
- TOX3 (TOX high mobility group box family member 3)
- OLFM1 (olfactomedin 1)
- PLAT (plasminogen activator, tissue type)
- CLCA4 (chloride channel accessory 4)
- HMGN5 (high mobility group nucleosome binding domain 5)
- SLC1A1 (solute carrier family 1 member 1)
- DACH1 (dachshund family transcription factor 1)
- 1060P11.3
- ATP1B1 (ATPase Na+/K+ transporting subunit beta 1)
- GULP1 (GULP PTB domain containing engulfment adaptor 1)
- ESR1 (estrogen receptor 1)
- CHGB (chromogranin B)
- FZD7 (frizzled class receptor 7)
- DEFB1 (defensin beta 1)
- FBP1 (fructose-bisphosphatase 1)
- RAB13 (RAB13, member RAS oncogene family)
- PDCD4 (programmed cell death 4)
- CCL18 (C-C motif chemokine ligand 18)
- RRAGD (Ras related GTP binding D)
- INSM1 (INSM transcriptional repressor 1)
- TFF3 (trefoil factor 3)
- GALNT7 (polypeptide N-acetylgalactosaminyltransferase 7)
- SCGB2A2 (secretoglobin family 2A member 2)
- S100A8 (S100 calcium binding protein A8)
- GRN (granulin precursor)
- SLC26A2 (solute carrier family 26 member 2)
- SESN1 (sestrin 1)
- BASP1 (brain abundant membrane attached signal protein 1)
- SSBP2 (single stranded DNA binding protein 2)
- INPP1 (inositol polyphosphate-1-phosphatase)
- ETS2 (ETS proto-oncogene 2, transcription factor)
- EMP1 (epithelial membrane protein 1)
- CITED2 (Cbp/p300 interacting transactivator with ED-rich tail 2)
- FLRT3 (fibronectin leucine rich transmembrane protein 3)
- RIOK3 (RIO kinase 3)
- PBX3 (PBX homeobox 3)

Decreased expression (52):
AK2, AKR1B10, AKR1C1, AKR1C2, AMDHD2, ARPP19, ASPH, ATP6V0E2, AXIN1, CDCA4, CDKN2A, CEBPA, CEBPG, CFD, CHMP6, CNN3, COL1A2, CSRP1, CX3CR1, CXCL8, DCK, FHL2, FOLR1, FXYD5, GDPD5,
GPX2, H1-10, HLA-DQA1, HMOX1, HSPA8, IFITM3, IFRD2, IKZF1, ITGA6, KDELR3, LYZ, MCAM, MSLN, MYO10, NME4, NUP210, POLR2I, PWP1, S100A1, SERPINE1, SERPINE2, SH3TC1, SLC7A11, TBCB, TGFBR2,
WTAP, XPOT

Gene list: BRD-K00313977_-666_HEPG2_6.0_h_10.0_um
